Organism: Homo sapiens
Source: Harmonizome dataset Carcinogenome Chemical Perturbation Carcinogenicity Signatures
Set type: small molecule perturbation
Association: gene-small molecule perturbation associations by differential expression of gene following small molecule perturbation
Measurement: gene expression by L1000 assay

Increased expression (6):
HSD17B11, GADD45A, CNRIP1, EDEM1, SATB1, AGR2

Decreased expression (13):
- ITGAE (integrin subunit alpha E)
- AKR7A2 (aldo-keto reductase family 7 member A2)
- DECR1 (2,4-dienoyl-CoA reductase 1)
- P2RX5 (purinergic receptor P2X 5)
- PSMB8 (proteasome 20S subunit beta 8)
- AKR7A3 (aldo-keto reductase family 7 member A3)
- COTL1 (coactosin like F-actin binding protein 1)
- SGK1 (serum/glucocorticoid regulated kinase 1)
- CD81 (CD81 molecule)
- FPGS (folylpolyglutamate synthase)
- CCDC86 (coiled-coil domain containing 86)
- BASP1 (brain abundant membrane attached signal protein 1)
- LYPLA1 (lysophospholipase 1)

Gene list: CRCGN015_MCF10A.TP53.M_24H:N04
naphthalene 99.3 um perturbation at 24 h in MCF10A.TP53.M (Carcinogenome)
